Organism: Homo sapiens
Source: Harmonizome dataset Carcinogenome Chemical Perturbation Carcinogenicity Signatures
Set type: small molecule perturbation
Association: gene-small molecule perturbation associations by differential expression of gene following small molecule perturbation
Measurement: gene expression by L1000 assay

Increased expression (19):
UBQLN2, INTS3, GATA2, NFATC3, PTK7, FCER1A, SFTPC, PACSIN3, MARCO, FLVCR2, GLO1, HPGDS, MAP3K14, RBKS, SSR2, RAB32, CDK7, ADPRM, MCUR1

Decreased expression (22):
NGRN, PCCB, RPIA, NPDC1, ENOPH1, NLRP4, CANT1, G3BP1, IPO13, MT1X, ALDH7A1, BLCAP, DCK, APOLD1, BASP1, STXBP2, TBC1D16, ASAP2, DDX42, ATP6V0B, VPS33B, MAP4K4

Gene list: CRCGN016_MCF10A.TP53.M_24H:P19
o,o-dimethyl s-[2-(methylamino)-2-oxoethyl] dithiophosphate 101.04 um perturbation at 24 h in MCF10A.TP53.M (Carcinogenome)
